# CPC006 MCF7 24H-ncgc00165289-01-0.35

Organism: Homo sapiens
Source: Enrichr library LINCS L1000 Chem Pert
Set type: genes differentially expressed after treatment with a drug or compound
Resource: https://clue.io/

Up-regulated or higher (90):
AAK1, ABHD2, ABHD6, ACSBG1, ADAM17, ADRA1A, AGRN, ARF6, ARG2, ATG4A, ATP2B3, BBIP1, BCLAF1, C1orf116, CACNA2D2, CAND1, CAND2, CAPZA2, CCDC170, CCL18, CCL19, CCND2, CD59, CEP76, CHD8,
CLDN7, CNTN1, COL11A1, COL16A1, COPZ1, CPD, CROCCP3, CRYGB, CUL9, DAPK1, DDB2, DKFZP434C153, DYRK2, EI24, ENDOU, EPHX2, FGF5, H2BC4, HAB1, INKA2, INPP5D, INTS9, INVS, ISG20, ITGB2,
ITSN1, KAT8, KAZALD1, KIR3DL1, L1CAM, LAMB4, LINC00574, MAP1A, MEAK7, MISP, NCKAP1, NEMP1, NPAT, NRG1, NUP98, ODR4, OGFOD1, OPRM1, OXCT1, PAX4, PLCE1, PNP, PPP2R5D, PTK2B, RAD50,
RREB1, SGF29, SH3BP5, SLC26A1, SYNRG, SZRD1, TADA3, TAF1A, TAFAZZIN, TBC1D1, TMEM161A, TMT1A, TPI1, UBQLN2, ZNF443

Down-regulated or lower (83):
ANKRD2, ACOX3, GPLD1, RAB31, MYL9, FBRS, CES3, LSR, DAPK3, CD3G, CD58, CRK, FOLH1, DUSP3, TMEM109, RTN3, DHX9, GABBR2, DECR1, BRCA2, BEX4, CXCR4, CDC16, ENPP1, ADGRA2,
AMD1, ACTB, DPM3, IL1A, CLEC5A, BCL2A1, LAGE3, IL17RC, ABCG1, APPBP2, TM9SF3, ALDOC, BMP2, ANKMY1, LRRC41, BABAM2, CLPP, BCAR3, COMMD4, ASAH1, WASF3, EGFR, FXR1, CALCRL, CDK4,
KHDC4, ATP5MG, KIAA0485, CASKIN2, RBM15B, GREM2, WNT6, SATB1, CNOT4, ERBB2, KIF14, FLJ42627, MTCL1, ADAM5, RAI14, BCL6, TOPBP1, DOP1A, BHMT2, ANO10, MYDGF, CCDC15, DCAKD, DSCR4, BCAN,
NNT, ATF4, MBTPS1, CNTLN, NALF2, ASGR2, PIP4K2B, DAPK2
